# etifenin

Organism: Homo sapiens
Source: DSigDB
Evidence: expression signature from Connectivity Map microarrays

Down in HL60 cells (3):
- EIF5A (eukaryotic translation initiation factor 5A)
- LINC00273 (long independently transcribed non-coding RNA 273)
- SLC16A3 (solute carrier family 16 member 3)

Down in PC3 cells (608):
SH3BP5, PDE4C, RALBP1, TXNIP, BBX, PPAT, AP1S1, SKI, ZWILCH, HSP90AA1, NAA35, AHCYL1, SEC14L1, UGCG, HAUS2, RBFOX2, WASHC4, RRAGC, ZCCHC24, MED13L, BRD2, MRPS31, SMARCC2, CD44, PWP1,
SF3B1, HOXA5, SOX4, ASAP1-IT1, PTP4A2, ITGA2, MYCBP2, UBXN4, SRSF7, EXPH5, DCAF7, LRP8, RHOBTB3, TTBK2, TEAD1, MYO6, MTF1, CUL5, RFC5, TRAM1, BCL7A, IL6ST, METAP2, LAMP1, TTC3P1,
GPATCH8, DNAJC16, CCNT1, DHX29, YIPF5, GOLGA8A, DESI2, NFIC, PRDM2, DLG1, MCAM, BMPR2, CSPP1, SPOP, CDS1, RAB14, UBE2G2, RANBP2, EIF3A, RAPGEF2, CERT1, SART3, HTATSF1, ATG12, ZNF148,
CCNL2, FKSG49, AKIRIN1, PTER, MAFG, PALM2AKAP2, TMCC1, NFAT5, TOP1, VASH2, GULP1, UBE2W, RBBP6, EIF5, ATF6, CEP350, MBD4, CLDN22, FAM169A, DYRK2, TBL1X, SPIN1, SLC35A3, PEG10, KAT6B,
OTUD4, CEP290, IL6R, PSMD1, PLAGL1, ITGBL1, CTBP2, RBM25, MIR3652, SEC63, ETV1, KRR1, MAP9, MAVS, MBNL1, ASRGL1, FNDC3B, VEZF1, WNK1, TRIM38, SLC16A3, PCLO, UFL1, NUSAP1, JRK,
WASL, CSNK1A1, ZNF395, PKP4, CHMP2B, RC3H2, ZKSCAN1, KMT5B, PLPP3, SNORA67, PPIG, EIF2S1, THOC2, CLCN3, SOX9, PTMA, HNRNPUL2, ZC2HC1A, DDX17, KLF5, RUFY3, FEZ2, YIPF6, PPP2R3A, ACSL3,
IL7R, BCLAF1, MED13, PDP1, HNRNPUL2-BSCL2, ZNF37A, PLCB4, AAGAB, ATP1B1, PIP5K1A, CUEDC1, SNORD10, ZBTB44, CYB561, MAP1B, RRBP1, ENC1, ZFR, MYO1C, RRM1, LRRFIP1, DNAJB1, IQGAP1, NR1D2, NBPF12,
EIF4A1, PPP1R10, ATP6V1A, KRAS, MTDH, NBPF9, IGF2R, GLTP, RBM41, SMC3, BICD2, CHAF1A, SASH1, HSPA4, UBN1, PDLIM5, ABHD2, PHF3, ZNF91, MIS18BP1, ELF1, PRKCI, SEC23IP, MTF2, PPP3CA,
CD46, ZNF611, MAN2A1, PMAIP1, LRP12, TMEM260, UBE2H, MIEF1, ZNF292, TRIO, MARCKS, ZNF136, PAICS, TPR, PBX1, ZC3H11A, HMGXB4, KIF14, RAB29, ANK3, MAP4, PCBP2, RSRC1, ZMYM2, RBL2,
LTBP1, NR2F2, MCM4, CEP57, ZNF12, CEP104, PHACTR2, DBT, VGLL4, ANKHD1-EIF4EBP3, EIF4G1, DYNC1LI2, BRD4, GTF2H3, SNTB2, CALU, COIL, TGOLN2, SEL1L, AGGF1, SIM2, ZC3H7B, PLEKHB2, UBE2O, FXR1,
CCDC88A, SMARCC1, GOLGA2, BNC2, SLC25A16, INSR, KIRREL1, TCF7L2, KDM4B, AP2B1, TDG, ACTR2, SLC25A36, AMMECR1, PSME4, NEK1, GOLGA8B, MCOLN1, SPEN, RAD21, LOC729966, GLIPR1, BLTP2, SLIT2, CPEB1,
ELOA, DCBLD2, ZC3H15, BRCC3, YY1, ESF1, SLC38A1, SMG1, PUM1, ARL5A, KPNB1, DNASE2, MOB1A, FKBP14, USP34, GLG1, CFLAR, PHF20, NKTR, QKI, TRIM2, GATAD1, ATM, CAP2, HELLS,
TRIM14, TWF1, DAB2, NOLC1, IGF2BP3, ANAPC5, HIPK2, ADD3, TMEM47, ETV5, LEPROT, RPS11, PDPK1, SYNCRIP, EDEM3, ATXN7L3B, NBPF10, NBN, MIR664B, KDM4A, RNASEH1, PKN2, TGIF2, ZNF654, ZNF551,
RAD23B, SYNJ2, RPL37A, RHOQ, STC1, CDC14B, ZNF264, HSP90B1, EIF1AX, CCNE2, TNPO3, SLC4A7, KTN1, EPRS1, SIKE1, TRAK2, NCOA3, PRPF4, OSBPL1A, ZBTB43, SRPK2, ILF3, SRPRA, LOC402469, ZNF814,
MIR1244-3, CXADR, GTF2H4, SLC16A7, MOSPD2, NUFIP1, PRRC2C, SRRM2, USP10, CPNE3, RAP2A, GOSR1, USO1, LYPLA1, ZNF281, H3-3A, SGCB, ZNF22, MSRB2, SQLE, CRCP, TCOF1, MBP, E2F3, TSPAN5,
CSAD, LOC728026, EGFR, SSPN, CSNK1G2, SLC5A3, NFATC2IP, PTPRF, DEPDC1, TCF3, CEP68, HSPH1, KIAA0485, NBPF1, ANKRD11, RSRC2, RO60, MET, SON, GPR161, KDM2A, MITF, CSNK2A1, HOXA11, ELAVL2,
ING3, GGCX, STAG2, SMARCA4, TBC1D5, TRA2A, TOP2A, SMAD5, USP33, FOXN3, ZEB1, FICD, SNAPC1, TRA2B, TCF25, TMEM97, SSB, DHX9, TULP3, EIF5B, GTPBP8, GTF2F1, MAGT1, RIOK3, SNX27,
MARCHF6, ABLIM1, M6PR, MLEC, SPAG9, F11R, PDCD6, CALD1, SFSWAP, DDX24, WSB1, FOXO3, PRPF6, LUC7L3, GNB1, ANKHD1, NFKBIA, USP13, PALLD, ZBTB38, BNIP3L, OXR1, ZNF24, SMAD1, DDX18,
FAF2, NAA15, POGLUT1, KLHL27, ANKRD12, SSRP1, TTC3, PNISR, CHD4, BPTF, COX20, BARD1, DUSP4, ZNF331, PCYOX1, MACROH2A1, PRKAB2, AKAP1, NAA40, ZFHX4, HADHA, SMC5, KMT2A, SEC62, CCND1,
GRB10, SRP72, TOX4, FAM120A, AP3D1, APLP2, ACBD3, LOC100506248, ENDOD1, PLPBP, SECISBP2L, ATRX, CDC27, PLEKHA1, TFAM, RYBP, TCAF1, ADNP2, SLC7A1, NPEPPS, SCAF11, NRIP1, PPFIBP1, TUG1, IGFBP5,
FBXO16, ANKRD36B, EHBP1, USP1, DCAF16, DKFZP586I1420, SMC4, REST, RPS6KA5, DNAJB14, CCDC15, KIF5B, WAC, GTSE1, MED1, PLEKHA2, CRBN, EBP, FNBP1, STIP1, CREB1, EZR, PAPSS2, FGFR1, TCF4,
KLF6, EID1, SYNJ2BP-COX16, USP4, WIPI2, PPP1R12A, TNPO1, SYNJ2BP, RAB2A, MIR1244-2, UBTF, RBMS1, SCAMP1, TTF1, SLC11A2, THUMPD1, GNL3L, CDC42BPA, LINC00273, ZNF652, SSH1, PHF20L1, FBXO21, ATXN7, PPFIA1,
BAG5, UBXN7, PSD3, WWC2, YLPM1, DICER1, PURA, MAP3K3, PRKAR2A, DLG5, CAMKK2, ZNF562, ARIH1, LOC441155, TNPO2, SLC26A2, KLHL20, SRRM1, DKC1, CBX6, FERMT2, PTGFR, MECOM, MIR1244-1, FUS,
OSBPL8, AGFG1, EFNB2, SZRD1, PRPF40A, PIAS1, TM7SF3, SEC22B, ATP2B1, RSRP1, AKAP13, KHDRBS1, KCTD12, MYH10, PPM1A, DNAJC22, LIMS1, SERINC3, SNORA56, CYP1B1, SLC35E1, NUBPL, SNORA48, BAZ1A, KPNA3,
PSMC2, CCNI, TRIM58, TOB2, XRCC2, NUCKS1, BTG1, SCYL2

Up in PC3 cells (6):
- TBL1XR1 (TBL1X/Y related 1)
- AMFR (autocrine motility factor receptor)
- SPTBN1 (spectrin beta, non-erythrocytic 1)
- TLK1 (tousled like kinase 1)
- PPP3R1 (protein phosphatase 3 regulatory subunit B, alpha)
- SRSF6 (serine and arginine rich splicing factor 6)
